Organism: Homo sapiens
Source: Enrichr library Sciplex Drug Perturbation Signatures 2025
Set type: genes differentially expressed after treatment with a drug or compound
Resource: https://jaspar.elixir.no/

Up-regulated or higher (499):
ABCA12, ABHD12, ABHD2, ABI1, ACIN1, ACTR3, ADAM10, ADAR, ADGRE5, ADGRV1, ADSS2, AGFG1, AGPAT3, AK1, ALG8, ANXA9, AOPEP, AP2M1, AREG, ARHGAP11B, ARHGAP18, ARHGEF12, ARHGEF3, ARIH1, ARL15,
ARL6IP5, ARMC1, ATG14, ATRN, ATRNL1, B4GALT1, BABAM2, BAG3, BASP1, BBS9, BCAS1, BCAS3, BCAS4, BCKDHB, BEND7, BMERB1, BMPR2, BRAF, BRF1, BRWD1, C2CD3, CAMK1D, CANX, CAV1, CCDC148,
CCDC47, CCNB1IP1, CCNYL1, CD47, CD63, CDC27, CDK5RAP2, CDK8, CDV3, CDYL, CERS4, CGN, CHD8, CLDN3, CLDN4, CLDN7, CLIC4, CLIP1, CLMN, CLSTN1, CLTC, COBLL1, COL4A6, COX6C, COXFA4,
CPA6, CRK, CSDE1, CSRP1, CST3, CTNND1, CTSD, CYP24A1, DAAM1, DCAF7, DCDC2, DCP1A, DCTN4, DDX23, DHCR7, DIAPH1, DLC1, DNMBP, DPM2, DRAM1, DSCAM, DST, DSTN, DUSP4, DYM,
DZIP3, EAPP, ECI1, EDC3, EDN1, EGFL7, EGR1, EIF4G3, ELF4, ELOVL6, EMP2, EPHA4, EPS15, ERBB4, ERC1, ERCC1, ERRFI1, EVI5, EXD2, EXOC5, EZH2, FAM107B, FAM13B, FAM168A, FAM234A,
FBXO16, FCHO2, FERMT2, FGFR2, FHIT, FKBP8, FNIP2, FOXA1, FOXJ3, FOXN2, FRK, GAA, GABARAPL2, GALNT6, GAN, GATAD2B, GFRA1, GIPC1, GLCCI1, GLRA3, GLUL, GM2A, GNGT1, GPATCH2, GPHN,
GPRC5A, GRAMD1A, GREB1, GSE1, H2AC6, HACD3, HDAC8, HEATR1, HECTD1, HECTD2, HELZ, HERC4, HIF1A, HILPDA, HIPK2, HIVEP3, HMCN1, HNRNPC, HSH2D, HSPB1, IBTK, IDH2, IER3, IGFBP5, IGSF1,
INIP, INTS3, INTS6, INVS, IPO7, IRF2BPL, IRS1, ITGB1, ITGB5, ITPKC, ITPRID2, JARID2, JOSD2, KANSL3, KCNK15, KDM5B, KIAA0513, KIDINS220, KLF10, KLHL12, KMT2E, KRT18, KRT19, KRT8, KTN1,
KYNU, LAPTM4A, LDLR, LMNB2, LOC102724023, LPGAT1, LRBA, LRCH1, LRRC58, LUZP1, MACC1, MALRD1, MAP3K7, MAPK1, MAPKAPK2, MARCKS, MBD5, MBOAT7, MCM7, MDK, MDM2, MECOM, MEGF9, MGAT4A, MIA3,
MIDEAS, MIPOL1, MKNK1, MMP12, MON2, MORC2, MPP7, MPZL3, MRPS11, MRTFA, MSI2, MTR, MUSK, MYH14, MYH9, MYL12A, MYL12B, MYLIP, MYO1B, MYOF, N4BP2L2, N4BP3, NAA25, NAA38, NACC2,
NAV1, NAV2, NBAS, NBEA, NDRG3, NDUFAF2, NECAB1, NEDD8, NFE2L2, NFKBIB, NMD3, NME1, NOL10, NOL8, NPC1, NR2C1, NR4A1, NR6A1, NRCAM, NUBPL, OSBPL8, OSBPL9, OSGIN2, P3H4, PACS1,
PALLD, PAPSS2, PARD6B, PARVA, PATJ, PAWR, PCDHB16, PDS5B, PEDS1, PHACTR4, PHF21A, PHTF2, PIAS1, PIGU, PIK3CB, PIP5K1A, PLCXD3, PLEKHF2, PNKD, PODXL, POLD3, POLR2B, PPL, PPM1D, PPM1G,
PPP1R12B, PPP1R13B, PPP1R3B, PPP2R2A, PPP2R5E, PRDM10, PRLR, PRRC2C, PSMD1, PSMD11, PSPC1, PTBP2, PTPN12, PTPRK, QPRT, R3HDM2, RABAC1, RABGAP1L, RACK1, RAD51B, RAI1, RALGAPA1, RAP2C, RAPH1, RASGRP1,
RBL1, RBM26, RBM47, RC3H2, RDX, RECQL5, REEP3, RERE, RFWD3, RFX3, RFX7, RGS6, RHEB, RHOBTB3, RHOD, RHPN2, RIC8B, RICTOR, RIMS2, RMND5B, RPL35A, RPS27, RPS3, RPS5, RPS6KA3,
RSRC1, RSU1, RUSC2, S100A11, S100PBP, SAMD12, SASH1, SATB2, SCAPER, SCD, SCD5, SCFD1, SEM1, SEMA3B, SEMA3C, SERPINA3, SETD2, SF3A1, SFXN2, SGCG, SGPP1, SHOC2, SHTN1, SKAP2, SLC19A2,
SLC25A36, SLC39A10, SLC39A11, SLC39A6, SLC6A14, SLC7A2, SMYD2, SMYD3, SNRPD2, SNX27, SPINT1, SPTBN2, SPTLC2, SPTSSB, SRP14, SRP54, STARD10, STC2, STK38L, STX16, SULT2B1, SUMF2, SUPT20H, SUPT3H, SYNGAP1,
SYT12, TACSTD2, TANC2, TANK, TBC1D2B, TBC1D5, TBL1XR1, TCF12, TECPR2, TENM3, TGFB2, THBS1, THEM4, TIMP3, TLE3, TLK2, TM2D1, TM9SF4, TMC4, TMEM106C, TMEM127, TMEM161A, TMEM175, TMEM41B, TMEM64,
TMPRSS4, TMSB10, TNFRSF11B, TNKS, TOM1L2, TPD52, TPM1, TPM4, TRAFD1, TRAK2, TRAM1, TRAM2, TRIM33, TRIM37, TRIM56, TSC22D2, TSLIG1, TSTD1, TSTD2, TTBK2, TTC28, TTC39A, TTLL10, TUT4, TXNIP,
TXNRD1, UBE2H, UBE2I, UBE2K, UBE2R2, UBE2V2, UBE3D, UBL3, UBL4A, UBQLN1, UBR1, UBR4, UGDH, UHMK1, UNK, USP3, USP54, USP9X, VAV2, VCL, VEZF1, VMP1, WAC, WDR20, WEE1,
WNK1, WWOX, XRCC5, XRN2, YIPF4, YME1L1, ZCCHC7, ZDHHC9, ZFAND6, ZFP36L2, ZHX1, ZKSCAN1, ZMAT4, ZMYM4, ZNF133, ZNF148, ZNF236, ZNF37A, ZNF425, ZNF609, ZNHIT1, ZSCAN5A, ZSWIM6, ZYG11B

Down-regulated or lower (499):
TRPM7 CHURC1 AKAP9 NCOA2 PDE7A EXD3 VPS13D AARS1 NEO1 SEC23IP PCED1B ZHX2 PFN1 NECTIN2 SYTL2 USP32 GXYLT1 SOCS5 FASN RBM3 RPL23A STAT3 UBC PRKCE XPO4
ZFAND3 IGF1R CACNA1C RPLP2 CARMIL1 ASH1L ANKS1B TRIM28 POTEF TSC22D1 TMEM44 RPL30 NRG3 FBXL20 BSG DNPEP PLEKHA7 ANO10 AHNAK PLEKHA5 MKI67 ACTG1 SGMS1 ZNF804B CNOT4
NBPF15 VDAC2 APRT CEP350 RPRD2 PRKAR1A PUS7 HSP90AB1 CHLSN RAB11FIP3 USP34 RPN2 VSIG10 HSPH1 SAMD1 KIAA1958 ZRANB3 SVIL TMEM164 LY6E EDF1 GRB2 SLC38A1 GLG1 KDM2A
CLASP1 MICAL3 MAPK8IP3 HNRNPAB PRKAR2A TPT1 SYNGR2 ERBB3 TRPS1 OS9 TAPBP PIK3R1 SYNE2 ATP5MJ ASPM TMEM120B ABR MAN1A1 GANAB CDH18 PLK2 ITPR2 CCNI CADPS2 SLC25A5
XRCC6 SND1 RAP1B DNMT1 NLK ADCY1 SKP1 TBK1 SPIDR ADAM2 PSMD2 GAPDH RRP1B CD81 CELF1 TSG101 NUCKS1 RPL38 PMEPA1 CAMKMT CENPB MLLT10 ELAPOR1 FGF12 PPFIA1
CNKSR3 COMMD10 NRIP1 SPPL3 PAN3 CYP1B1 SON EMCN BPTF EIF5AL1 KMT5B MED13 GRHL2 TCF7L2 NHERF1 WDR83OS NPDC1 SLC44A1 GULP1 TTF2 ENSA SEPTIN9 SRPK2 NIN RPS6
NHP2 FANCC H3-3B LRPPRC SPIRE1 MAGT1 RPS17 HECW2 NAALADL2 PTBP3 YY1 PTPRG NPEPPS UBE2Z SIPA1L3 GALNT10 RPS24 ODF2 CUX1 RCOR1 PUS1 PKN2 ILKAP SLC6A4 FMN1
MTHFD1L RPS14 ADAMTS19 STXBP5 POM121C BRD3 NFATC2 PLEC ANP32B RPS9 LRIG1 SYCP2 SRPK1 SMAD3 TUBA1B TMEM178B RPL11 WDR33 CORO1B RPS18 LCOR SUCLG2 GNL1 ASCC3 HS6ST3
DPP8 RUNX1 SULF2 ANKRD11 STAG2 XPO1 TIAM1 DSPP STAU1 NOP58 NPLOC4 MACF1 SH3BP5 SIK2 UBA52 RPL13A EEA1 CALM1 SQLE SAPCD2 PIEZO1 PBRM1 PRPF6 SLC24A3 PTPRA
FRMD5 RAB11FIP1 THSD4 GMDS ATP9A TMEM245 PREX1 TRIM24 DDX6 RPL37 NOS1AP BRIP1 ATXN1 SOX4 HEATR6 BIRC6 ADCY9 RBM25 TRAPPC9 TGOLN2 RXRA HP1BP3 HIP1 CDC42BPB GATA3
ZC3H3 ELP2 SLC12A2 DLG1 SYTL5 GPATCH8 ELOF1 RAD21 FGF13 SIK3 TRAP1 MAGI3 ESYT2 TMBIM6 RGS12 SACK1B DDX17 ABI2 SEC11A DGKH PTGES3 CSE1L NT5C2 SH3D19 MAML3
UBE2G1 BCL9L ACTN1 LGALS12 SP3 HMGB1 ABAT DYNC1H1 FANCA DICER1 ANAPC5 BTRC PCBP3 KSR2 MAPK9 EPN2 PKM GNAQ SMARCA4 MTSS1 LLGL2 EXPH5 BAZ1A FKBP5 PLCB1
MED13L ACBD6 SETX DTNA ATAD2 DENND4C EEF1D SRGAP1 MGA FUS NHSL1 UPF2 EIF1 NCOR1 DYNC1LI2 XBP1 CDC42BPA GART TPI1 SMARCD2 TRIO VPS53 RPL28 FNBP4 RPLP1
SLC1A5 INTS1 RABL6 NCOA3 TFF1 SOD1 ADIPOR2 ZNF652 EEF2 ZNF3 PPP1R9A VPS13B EPCAM SSR4 ST6GALNAC2 ZMYND11 CELSR1 SHANK2 TRIP12 PITPNC1 BMP7 RAB22A SPTBN1 XPR1 NFAT5
ITGB4 STRBP TMED8 METTL2A SFPQ ASAP2 RPL7 CCDC170 SSR2 SLC52A2 EIF3A POLDIP3 HMGN1 G3BP1 EPHA6 FBXL17 SERBP1 SNTB2 MKLN1 NTN1 CALM2 HNRNPA2B1 KNL1 RPSA SIDT1
TMTC2 LIN52 PRKRIP1 SET AKAP13 TOB1 ATP6AP1 GALK2 KIF14 ATP1B1 GFOD2 PRRC2B MYO9B NSD1 COPB2 ESR1 VPS72 PRPF40A NCOA1 BAZ2A WAPL IMMP2L NCAM2 PA2G4 INPP4B
ATRX CAPNS1 LARGE1 ATP5MF SMG6 LPP LDLRAD4 ZMYM2 FGD4 DCAF10 LGR4 DIDO1 RABEP1 PBX3 GABPB2 AGO2 HSP90AA1 EEF2K NBEAL1 KAT6B KARS1 HSPA5 PCDH7 EMSY MREG
CELSR2 ADGRA3 RPL7A NCKAP5 PRPF3 LRRFIP1 RPL29 RBBP6 USP6NL HCFC1 PCSK6 CNOT10 DARS1 NOLC1 WDR43 UBXN7 GTF2IRD1 LPCAT1 PARD3B RASSF8 GOLGB1 MRPL13 NPAS3 COX8A FREM2
HOMER2 PARD3 RAB6A RPS6KB1 IFI6 RNF130 RPL15 SCAMP3 DLG5 KMT2A EIF3B EPHB4 RPS19 DIP2C DNAJC5 KANSL1L AGAP1 PCLO DOCK1 PRKDC DPY19L4 PTPRJ ENO1 POLR2L CKAP5
PSME1 RPS8 TXN2 PTPRF TP53 THOC2 UBR5 PKP4 EVL THRB ZNF721 FOXP1 LONP2 ZNF124 TM7SF3 FLNB SCAMP2 RPL32 RPL3 COP1 SDK1 MCCC2 SERF2 GSK3B

Gene set: MCF7 RESMINOSTAT 100NM 24H
